Organism: Mus musculus
Source: Enrichr library HDSigDB Mouse 2021
Set type: gene signatures collected for Huntington's disease research
Resource: https://www.hdinhd.org/

Genes (24):
Adam8, Ccr6, Cripto, Dysf, Fam43b, Lhx5, Lhx9, Lrrc2, Madd, Myof, Osr1, Pik3r5, Prkcq, Pycard, Rd3, Sf3b6, Sh3pxd2a, Shox2, Syt8, Tacc3, Tal1, Tmem129, Utf1, Xk

Gene set: Locuses With Decreased DNA Methylation In Midbrain Of HD Vs Control GSE72778
Study: GSE72778
